# BRD-K21520694_Sulfacetamide sodic hydrate_MCF7_6.0_h_10.0_um

Organism: Homo sapiens
Source: Harmonizome dataset LINCS L1000 CMAP Signatures of Differentially Expressed Genes for Small Molecules
Set type: small molecule perturbation
Association: gene-small molecule associations by differential expression of gene following small molecule perturbation
Measurement: gene expression by L1000 assay

Increased expression (35):
- 1060P11.3
- ADIPOQ (adiponectin, C1Q and collagen domain containing)
- AKR1B10 (aldo-keto reductase family 1 member B10)
- AKR1C3 (aldo-keto reductase family 1 member C3)
- BLTP2 (bridge-like lipid transfer protein family member 2)
- CHPT1 (choline phosphotransferase 1)
- CTTN (cortactin)
- EIF4G1 (eukaryotic translation initiation factor 4 gamma 1)
- FOLR1 (folate receptor alpha)
- FOXC1 (forkhead box C1)
- GMDS (GDP-mannose 4,6-dehydratase)
- GSN (gelsolin)
- HLA-DMA (major histocompatibility complex, class II, DM alpha)
- HOXC6 (homeobox C6)
- HSPD1 (heat shock protein family D (Hsp60) member 1)
- IGL (immunoglobulin lambda locus)
- IL1R2 (interleukin 1 receptor type 2)
- ITGA6 (integrin subunit alpha 6)
- KYNU (kynureninase)
- LIMS1 (LIM zinc finger domain containing 1)
- LTF (lactotransferrin)
- MARCKSL1 (MARCKS like 1)
- MTUS1 (microtubule associated scaffold protein 1)
- MYO6 (myosin VI)
- NUTF2 (nuclear transport factor 2)
- PDGFRL (platelet derived growth factor receptor like)
- PLA2G2A (phospholipase A2 group IIA)
- PSPH (phosphoserine phosphatase)
- RNASET2 (ribonuclease T2)
- S100P (S100 calcium binding protein P)
- SCML1 (Scm polycomb group protein like 1)
- SLC7A1 (solute carrier family 7 member 1)
- TIMM22 (translocase of inner mitochondrial membrane 22)
- TM4SF1 (transmembrane 4 L six family member 1)
- UFM1 (ubiquitin fold modifier 1)

Decreased expression (53):
MT1F, RTN1, CEP15, TFPI2, TMEM176B, EPAS1, TPBG, MPC2, GJA1, SNAI2, GREM1, BEX1, CA2, SCGB1D2, CES1, S100A6, RND3, PTGS2, FGG, GRB7, ITGA4, MT1G, PTN, CHI3L1, SLC35A1,
CTNND1, SYT1, FN1, AREG, CACNA2D2, CASP1, TCF7L2, FRZB, MT1E, TPSAB1, MT1H, CPA3, PEG10, SFTPC, CCND2, C4BPA, S100A8, TPSB2, PDE4B, PDGFRA, NDNF, IGFBP7, TIMM9, MT1HL1, PAFAH1B1,
CD40, PTGDS, KRT15
